# BRD-A20697603_598226_ASC_24.0_h_10.0_um

Organism: Homo sapiens
Source: Harmonizome dataset LINCS L1000 CMAP Signatures of Differentially Expressed Genes for Small Molecules
Set type: small molecule perturbation
Association: gene-small molecule associations by differential expression of gene following small molecule perturbation
Measurement: gene expression by L1000 assay

Increased expression (107):
- 1060P11.3
- AHSA1 (activator of HSP90 ATPase activity 1)
- AKAP8L (A-kinase anchoring protein 8 like)
- AQP3 (aquaporin 3 (Gill blood group))
- ATF3 (activating transcription factor 3)
- ATP1B1 (ATPase Na+/K+ transporting subunit beta 1)
- ATP6V0B (ATPase H+ transporting V0 subunit b)
- BMP7 (bone morphogenetic protein 7)
- BTG3 (BTG anti-proliferation factor 3)
- CA2 (carbonic anhydrase 2)
- CBR3 (carbonyl reductase 3)
- CD55 (CD55 molecule (Cromer blood group))
- CHIC2 (cysteine rich hydrophobic domain 2)
- CHORDC1 (cysteine and histidine rich domain containing 1)
- CLU (clusterin)
- CNOT4 (CCR4-NOT transcription complex subunit 4)
- CXCL8 (C-X-C motif chemokine ligand 8)
- CYB5R1 (cytochrome b5 reductase 1)
- DDIT3 (DNA damage inducible transcript 3)
- DDX39A (DExD-box helicase 39A)
- DHRS2 (dehydrogenase/reductase 2)
- DHRS7 (dehydrogenase/reductase 7)
- DNAJA1 (DnaJ heat shock protein family (Hsp40) member A1)
- DNAJB1 (DnaJ heat shock protein family (Hsp40) member B1)
- DNAJB9 (DnaJ heat shock protein family (Hsp40) member B9)
- DOCK4 (dedicator of cytokinesis 4)
- DUSP3 (dual specificity phosphatase 3)
- EMC3 (ER membrane protein complex subunit 3)
- FOXG1 (forkhead box G1)
- GADD45A (growth arrest and DNA damage inducible alpha)
- GAREM1 (GRB2 associated regulator of MAPK1 subtype 1)
- GCH1 (GTP cyclohydrolase 1)
- GDF15 (growth differentiation factor 15)
- GLA (galactosidase alpha)
- HERPUD1 (homocysteine inducible ER protein with ubiquitin like domain 1)
- HMOX1 (heme oxygenase 1)
- HNRNPH1 (heterogeneous nuclear ribonucleoprotein H1)
- HSP90AB1 (heat shock protein 90 alpha family class B member 1)
- HSPA5 (heat shock protein family A (Hsp70) member 5)
- HSPA6 (heat shock protein family A (Hsp70) member 6)
- HSPA8 (heat shock protein family A (Hsp70) member 8)
- HSPA9 (heat shock protein family A (Hsp70) member 9)
- HSPB8 (heat shock protein family B (small) member 8)
- HSPD1 (heat shock protein family D (Hsp60) member 1)
- HSPH1 (heat shock protein family H (Hsp110) member 1)
- IER3 (immediate early response 3)
- IFRD1 (interferon related developmental regulator 1)
- IGHM (immunoglobulin heavy constant mu)
- IL13RA2 (interleukin 13 receptor subunit alpha 2)
- JMJD6 (jumonji domain containing 6, arginine demethylase and lysine hydroxylase)
- KCTD5 (potassium channel tetramerization domain containing 5)
- LARP4 (La ribonucleoprotein 4)
- MACO1 (macoilin 1)
- MAFG (MAF bZIP transcription factor G)
- MAGEB2 (MAGE family member B2)
- MAP1LC3B (microtubule associated protein 1 light chain 3 beta)
- MLLT11 (MLLT11 transcription factor 7 cofactor)
- MMP1 (matrix metallopeptidase 1)
- NCAM1 (neural cell adhesion molecule 1)
- NEDD4L (NEDD4 like E3 ubiquitin protein ligase)
- NOSIP (nitric oxide synthase interacting protein)
- NPC1 (NPC intracellular cholesterol transporter 1)
- P2RX5 (purinergic receptor P2X 5)
- PDGFA (platelet derived growth factor subunit A)
- PELO (pelota mRNA surveillance and ribosome rescue factor)
- PNP (purine nucleoside phosphorylase)
- PPBP (pro-platelet basic protein)
- PPM1A (protein phosphatase, Mg2+/Mn2+ dependent 1A)
- PPP1R15A (protein phosphatase 1 regulatory subunit 15A)
- PSEN1 (presenilin 1)
- PSMC2 (proteasome 26S subunit, ATPase 2)
- PSMD12 (proteasome 26S subunit, non-ATPase 12)
- PSME4 (proteasome activator subunit 4)
- RAE1 (ribonucleic acid export 1)
- RALA (RAS like proto-oncogene A)
- RB1CC1 (RB1 inducible coiled-coil 1)
- RIOK3 (RIO kinase 3)
- RMC1 (regulator of MON1-CCZ1)
- RRP12 (ribosomal RNA processing 12 homolog)
- SEC24A (SEC24 homolog A, COPII component)
- SLC35D1 (solute carrier family 35 member D1)
- SLC38A2 (solute carrier family 38 member 2)
- SLC39A14 (solute carrier family 39 member 14)
- SLC3A2 (solute carrier family 3 member 2)
- SLC6A14 (solute carrier family 6 member 14)
- SLC7A11 (solute carrier family 7 member 11)
- SMIM7 (small integral membrane protein 7)
- SNX11 (sorting nexin 11)
- SOWAHC (sosondowah ankyrin repeat domain family member C)
- SPAG9 (sperm associated antigen 9)
- SQSTM1 (sequestosome 1)
- STIP1 (stress induced phosphoprotein 1)
- TERF2IP (TERF2 interacting protein)
- TEX10 (testis expressed 10)
- THUMPD1 (THUMP domain 1 NAT10 acetyltransferase adaptor)
- TM9SF2 (transmembrane 9 superfamily member 2)
- TMEM255A (transmembrane protein 255A)
- TRIM36 (tripartite motif containing 36)
- TUBB2A (tubulin beta 2A class IIa)
- TXNL1 (thioredoxin like 1)
- UBE2B (ubiquitin conjugating enzyme E2 B)
- UBR7 (ubiquitin protein ligase E3 component n-recognin 7)
- UBXN7 (UBX domain protein 7)
- UFD1 (ubiquitin recognition factor in ER associated degradation 1)
- USP14 (ubiquitin specific peptidase 14)
- ZNF394 (zinc finger protein 394)
- ZNF410 (zinc finger protein 410)

Decreased expression (190):
A2M, ACACA, ACACB, ACAT1, ACLY, ACO1, ACSL1, ADA, ADAMTS1, ADARB1, ADD3, ADH1B, ADIPOQ, AGPAT2, AGTR1, AKAP7, AKR7A2, AKT1, ALDH2, ALDOC, ALOX5, ANXA4, APMAP, ARHGDIB, ASPH,
ATP5ME, BIRC5, BNIP3, C2CD5, C3, CA9, CALB2, CALD1, CAV1, CCDC85B, CCNA2, CCNB2, CCND2, CD36, CDC20, CEBPA, CENPF, CFD, CHRDL1, CIDEA, CIDEC, CIRBP, COL18A1, COL1A2, COL3A1,
CPM, CST7, CTBP1, CXCL12, CYB5A, DBI, DCN, DDX3Y, DHFR, DLC1, DNPH1, DPYSL2, EBP, EFEMP1, EHBP1, EHD2, ELF3, ELOVL6, ENPP2, ESR1, FABP4, FABP5, FADS2, FAM13A, FAM162A,
FAR2, FASN, FGFR3, FHL1, FMO2, FST, FXYD3, G0S2, GATD3, GHR, GPD1, GPX1, GRIA2, GSN, GYG2, HADH, HILPDA, HOOK2, HSDL2, ICAM1, IFITM2, IGF1, IGFBP3, IGFBP7, INSIG1,
ITGA7, ITGB2, LAMB1, LAMC1, LDHB, LEP, LGALS3BP, LIPA, LMO3, LMO4, LOXL1, LPL, LRIG1, LSM4, LSS, LTF, LUM, LY6E, MARCKSL1, MGP, MMD, MME, MSRB2, MTARC1, MYLK,
NDUFAF3, NEDD9, NISCH, NNMT, NQO1, NREP, NTS, PDLIM2, PDXK, PEBP1, PECR, PFKFB3, PFKL, PGRMC2, PLIN1, PLSCR4, PMS1, POLR2L, PON2, PPP1R1A, PPP2R5A, PRKAR2B, PRSS23, PSMB8, PSMB9,
PTGDS, PTGIS, PTGS1, PTTG1, PXMP2, PYCARD, PYGL, RARRES1, RARRES2, RBP4, RBPMS, RHOB, RTL8C, SCD, SELENOP, SEPTIN11, SERPINE1, SERPINE2, SERPINF1, SFRP1, SLC16A3, SLC1A1, SLC38A10, SLC4A4, SLC5A6,
SPARC, STEAP1, STS, THBS1, TIMP4, TM4SF1, TMEM47, TNS3, TPD52L1, TPM1, TSPAN4, TYRP1, UBE2C, VCAN, XYLT1
